Organism: Homo sapiens
Source: Harmonizome dataset Tahoe Therapeutics Tahoe 100M Perturbation Atlas
Set type: drug perturbation
Association: gene-drug perturbation associations by differential expression of gene following drug perturbation
Measurement: gene expression by RNA-seq

Increased expression (100):
LMO7 FGFR2 SPTBN1 MYH9 MYOF GDA PTPRK MBNL2 NEDD4L LOC102724023 SOS1 HSPA8 DSPP PLEC TIPARP EXT1 HSP90AA1 MACC1 VEGFA KLF5 EEF2 PABPC1 RUNX1 SMAD3 PPP1R15A
HUWE1 CMIP GULP1 SEPTIN9 LPP MGAM2 APLP2 RNF213 HSP90AB1 ADGRF1 PCSK5 HNRNPA1 TJP1 FTH1 SPTAN1 SH3RF1 GALNT5 CREBBP INTS6 FNDC3B SEC31A EIF4A2 ATXN1 LURAP1L MB21D2
COPG1 SLC7A5 NFE2L2 MBNL1 SLC20A2 ARHGAP32 RAB7A ANXA11 NUMA1 CATSPERB ZSWIM6 KLHL29 FNIP1 FLNA AKAP13 NFAT5 NCEH1 PDLIM5 RALGAPA2 DSTN ATP11A HDAC9 AOPEP TMED2 CRIM1
EEF1A1 SRRM2 SORL1 DST LOC112694756 EFNB2 PMM2 RBM47 SF3B1 GOLGB1 TNFRSF21 BRD2 COBL UGT1A6 KRT17 RAD23B CTBP2 TMEM45B SPATS2L MYH14 CLMN TXNRD1 DDX6 P4HB MPRIP

Decreased expression (100):
- NPSR1 (neuropeptide S receptor 1)
- TMSB10 (thymosin beta 10)
- GMDS (GDP-mannose 4,6-dehydratase)
- PTMA (prothymosin alpha)
- CEACAM6 (CEA cell adhesion molecule 6)
- CEMIP (cell migration inducing hyaluronidase 1)
- S100A6 (S100 calcium binding protein A6)
- HSPA5 (heat shock protein family A (Hsp70) member 5)
- HSD17B12 (hydroxysteroid 17-beta dehydrogenase 12)
- HSP90B1 (heat shock protein 90 beta family member 1)
- SCD (stearoyl-CoA desaturase)
- EHBP1 (EH domain binding protein 1)
- S100A10 (S100 calcium binding protein A10)
- ITGA6 (integrin subunit alpha 6)
- GAPDH (glyceraldehyde-3-phosphate dehydrogenase)
- MAML2 (mastermind like transcriptional coactivator 2)
- ATP1B1 (ATPase Na+/K+ transporting subunit beta 1)
- CD46 (CD46 molecule)
- TPT1 (tumor protein, translationally-controlled 1)
- GPRC5A (G protein-coupled receptor class C group 5 member A)
- POTEF (POTE ankyrin domain family member F)
- CEACAM5 (CEA cell adhesion molecule 5)
- ACACA (acetyl-CoA carboxylase alpha)
- RPS6 (ribosomal protein S6)
- YWHAZ (tyrosine 3-monooxygenase/tryptophan 5-monooxygenase activation protein zeta)
- S100A11 (S100 calcium binding protein A11)
- SLC6A14 (solute carrier family 6 member 14)
- BCL2L1 (BCL2 like 1)
- EMP1 (epithelial membrane protein 1)
- ACSL3 (acyl-CoA synthetase long chain family member 3)
- RPLP1 (ribosomal protein lateral stalk subunit P1)
- EPCAM (epithelial cell adhesion molecule)
- S100A9 (S100 calcium binding protein A9)
- PTPN12 (protein tyrosine phosphatase non-receptor type 12)
- PRKCA (protein kinase C alpha)
- H1-0 (H1.0 linker histone)
- SMC4 (structural maintenance of chromosomes 4)
- HLA-A (major histocompatibility complex, class I, A)
- GPX2 (glutathione peroxidase 2)
- LYZ (lysozyme)
- ZMYND8 (zinc finger MYND-type containing 8)
- DEK (DEK proto-oncogene)
- ATF5 (activating transcription factor 5)
- PDIA4 (protein disulfide isomerase family A member 4)
- CD55 (CD55 molecule (Cromer blood group))
- AHNAK (AHNAK nucleoprotein)
- RPS24 (ribosomal protein S24)
- ANLN (anillin, actin binding protein)
- TM4SF1 (transmembrane 4 L six family member 1)
- SLC38A1 (solute carrier family 38 member 1)
- GNAS (GNAS complex locus)
- AGR2 (anterior gradient 2, protein disulphide isomerase family member)
- KLK10 (kallikrein related peptidase 10)
- CEACAM1 (CEA cell adhesion molecule 1)
- TNIK (TRAF2 and NCK interacting kinase)
- RPL35A (ribosomal protein L35a)
- SERPINB1 (serpin family B member 1)
- CCND1 (cyclin D1)
- RPS21 (ribosomal protein S21)
- DLG1 (discs large MAGUK scaffold protein 1)
- MYL12B (myosin light chain 12B)
- RNF43 (ring finger protein 43)
- TNFRSF10B (TNF receptor superfamily member 10b)
- WWC1 (WW and C2 domain containing 1)
- GARS1 (glycyl-tRNA synthetase 1)
- ACSS2 (acyl-CoA synthetase short chain family member 2)
- HMGB1 (high mobility group box 1)
- S100P (S100 calcium binding protein P)
- ITGB4 (integrin subunit beta 4)
- AUTS2 (activator of transcription and developmental regulator AUTS2)
- KRT7 (keratin 7)
- DIAPH3 (diaphanous related formin 3)
- LRRFIP1 (LRR binding FLII interacting protein 1)
- IFI27 (interferon alpha inducible protein 27)
- CLDN7 (claudin 7)
- TMCC1 (transmembrane and coiled-coil domain family 1)
- RPL34 (ribosomal protein L34)
- KPNB1 (karyopherin subunit beta 1)
- HMGCS1 (3-hydroxy-3-methylglutaryl-CoA synthase 1)
- LLGL2 (LLGL scribble cell polarity complex component 2)
- RBM25 (RNA binding motif protein 25)
- HNRNPA2B1 (heterogeneous nuclear ribonucleoprotein A2/B1)
- CBX3 (chromobox 3)
- TPM4 (tropomyosin 4)
- PPARG (peroxisome proliferator activated receptor gamma)
- BAIAP2L1 (BAR/IMD domain containing adaptor protein 2 like 1)
- ENO1 (enolase 1)
- INSIG1 (insulin induced gene 1)
- FDFT1 (farnesyl-diphosphate farnesyltransferase 1)
- RPS25 (ribosomal protein S25)
- RPS16 (ribosomal protein S16)
- C6orf132 (chromosome 6 open reading frame 132)
- HMGA1 (high mobility group AT-hook 1)
- THOC2 (THO complex subunit 2)
- TFRC (transferrin receptor)
- RPS19 (ribosomal protein S19)
- ACSL4 (acyl-CoA synthetase long chain family member 4)
- TMEM123 (transmembrane protein 123)
- TUBA1B (tubulin alpha 1b)
- PGK1 (phosphoglycerate kinase 1)

Gene set: TAK-733_KATO III
TAK-733 perturbation in KATO III cell line (Tahoe Therapeutics)
